Organism: Homo sapiens
Source: Enrichr library LINCS L1000 Chem Pert
Set type: genes differentially expressed after treatment with a drug or compound
Resource: https://clue.io/

Up-regulated or higher (11):
- LDOC1 (LDOC1 regulator of NFKB signaling)
- TMPRSS3 (transmembrane serine protease 3)
- SOX4 (SRY-box transcription factor 4)
- FXYD2 (FXYD domain containing ion transport regulator 2)
- FOXO4 (forkhead box O4)
- JUND (JunD proto-oncogene, AP-1 transcription factor subunit)
- IGF1R (insulin like growth factor 1 receptor)
- UGCG (UDP-glucose ceramide glucosyltransferase)
- DEFB1 (defensin beta 1)
- NPEPL1 (aminopeptidase like 1)
- PEG10 (paternally expressed 10)

Down-regulated or lower (13):
- CXCL13 (C-X-C motif chemokine ligand 13)
- GRIA2 (glutamate ionotropic receptor AMPA type subunit 2)
- LTF (lactotransferrin)
- ASNS (asparagine synthetase (glutamine-hydrolyzing))
- AGR2 (anterior gradient 2, protein disulphide isomerase family member)
- TRA2A (transformer 2 alpha homolog)
- LUM (lumican)
- ZNF652 (zinc finger protein 652)
- MMP9 (matrix metallopeptidase 9)
- PTGDS (prostaglandin D2 synthase)
- MYBPC1 (myosin binding protein C1)
- GPM6B (glycoprotein M6B)
- FXYD3 (FXYD domain containing ion transport regulator 3)

Gene set: LJP007 A549 24H-GDC-0068-10
